# GSE174498,GSE174500 5 V 4 ASPARAGINASE HUMAN

Organism: Homo sapiens
Source: Enrichr library RummaGEO DrugPerturbations 2025
Set type: genes differentially expressed after treatment with a drug or compound
Resource: https://rummageo.com/

Up-regulated or higher (67):
- AARS1 (alanyl-tRNA synthetase 1)
- ANGEL2 (angel homolog 2)
- C18orf54 (chromosome 18 open reading frame 54)
- C2CD2L (C2CD2 like)
- CARS1 (cysteinyl-tRNA synthetase 1)
- CCDC66 (coiled-coil domain containing 66)
- CEP120 (centrosomal protein 120)
- CSRNP2 (cysteine and serine rich nuclear protein 2)
- CYP2R1 (cytochrome P450 family 2 subfamily R member 1)
- DNAJA3 (DnaJ heat shock protein family (Hsp40) member A3)
- E2F4 (E2F transcription factor 4)
- EDEM3 (ER degradation enhancing alpha-mannosidase like protein 3)
- EIF4EBP1 (eukaryotic translation initiation factor 4E binding protein 1)
- ERMAP (erythroblast membrane associated protein (Scianna blood group))
- FGF21 (fibroblast growth factor 21)
- FKTN (fukutin)
- FMNL3 (formin like 3)
- FRS3 (fibroblast growth factor receptor substrate 3)
- GARS1 (glycyl-tRNA synthetase 1)
- GPC6 (glypican 6)
- IFRD1 (interferon related developmental regulator 1)
- KCTD21 (potassium channel tetramerization domain containing 21)
- KDM4A (lysine demethylase 4A)
- LTF (lactotransferrin)
- MARS1 (methionyl-tRNA synthetase 1)
- MON1A (MON1 vesicular trafficking associated A)
- MRM1 (mitochondrial rRNA methyltransferase 1)
- MSANTD2 (Myb/SANT DNA binding domain containing 2)
- MTG2 (mitochondrial ribosome associated GTPase 2)
- MTHFD1L (methylenetetrahydrofolate dehydrogenase (NADP+ dependent) 1 like)
- MTO1 (mitochondrial tRNA translation optimization 1)
- NDUFA2 (NADH:ubiquinone oxidoreductase subunit A2)
- OLFML3 (olfactomedin like 3)
- OOSP1 (oocyte secreted protein 1)
- PARS2 (prolyl-tRNA synthetase 2, mitochondrial)
- PCK2 (phosphoenolpyruvate carboxykinase 2, mitochondrial)
- POLR3B (RNA polymerase III subunit B)
- POLRMT (RNA polymerase mitochondrial)
- PSAT1 (phosphoserine aminotransferase 1)
- RTP3 (receptor transporter protein 3)
- SESN2 (sestrin 2)
- SHLD1 (shieldin complex subunit 1)
- SLC1A4 (solute carrier family 1 member 4)
- SLC1A5 (solute carrier family 1 member 5)
- SLC3A2 (solute carrier family 3 member 2)
- SLC7A11 (solute carrier family 7 member 11)
- SLC7A5 (solute carrier family 7 member 5)
- SLF2 (SMC5/6 complex localization factor 2)
- SYS1 (SYS1 golgi trafficking protein)
- TAS2R10 (taste 2 receptor member 10)
- TMC6 (transmembrane channel like 6)
- UTP20 (UTP20 small subunit processome component)
- ZBTB18 (zinc finger and BTB domain containing 18)
- ZBTB40 (zinc finger and BTB domain containing 40)
- ZNF181 (zinc finger protein 181)
- ZNF2 (zinc finger protein 2)
- ZNF322 (zinc finger protein 322)
- ZNF425 (zinc finger protein 425)
- ZNF429 (zinc finger protein 429)
- ZNF436 (zinc finger protein 436)
- ZNF44 (zinc finger protein 44)
- ZNF490 (zinc finger protein 490)
- ZNF571 (zinc finger protein 571)
- ZNF621 (zinc finger protein 621)
- ZNF674 (zinc finger protein 674)
- ZNF691 (zinc finger protein 691)
- ZNF730 (zinc finger protein 730)

Down-regulated or lower (236):
RNFT2, PURB, SRF, MAGEA9B, FOXL1, TEX14, TP53INP2, KYAT1, SSH3, SNRPA, MOV10, MAP3K15, INSIG1, THOC2, PFKFB4, SRSF5, MISP3, NSUN7, TNFRSF21, BEST3, UNC79, KLF16, KREMEN1, KCNN1, NR4A1,
DSC3, POP7, FEN1, TTLL2, KDM3A, DPYSL2, KCNQ1, CD180, FOSB, ANKRD9, GPR3, TRIP10, LONP1, PGAP2, PKP3, PDXP, OGFR, ECHDC3, KLHDC9, ELOVL7, ZIC5, SPEM2, ITGA2B, RTN4R, FOXD1,
TMEM107, CCDC14, CCND1, GLO1, TUBGCP6, BACH2, ALDH6A1, ISM2, ATP8B3, TMEM158, PCLO, PCDH8, COL22A1, SGCE, KLF2, CALCOCO1, DHRS1, RBBP6, SLC25A1, SALL1, APELA, CDCA7L, PTPRE, NKX1-2, LMNA,
LMTK1, OR6J1, NGLY1, BNIP3L, FHIP1A, LGALS8, VIPR1, TMEM102, SMARCC2, KLF10, GABRA4, SLC2A1, STAT2, CUL9, BIRC7, KIT, HCFC1R1, RASAL1, FZD8, ATG16L1, CCNE1, CLIC5, TSPYL5, RLIM, DNTTIP2,
APOL1, SPINT1, PFKP, PWWP3A, PRPF40B, CTSL, ATP7B, HJV, GPC1, FGFR4, RNF215, IDI1, RNF138, MYH10, FOS, CCL3, CALN1, TLR2, ALOX5, RNASEH2A, EPN2, CERS1, ACBD4, SFXN1, INHBA,
NHSL3, JUND, ARRDC5, FZD1, CD40, FOLR2, DDB2, SPATA6, SDC1, YJU2, SORL1, SLC38A10, DAO, NOTUM, MTF2, IPPK, INHBB, ADRB2, TP63, FGFBP2, AMDHD2, LGALS9C, TMEM178A, FRZB, SLC47A1,
CPAP, SLCO4A1, BNIP3, DDX5, SHPK, GUCD1, CA2, GYS1, TNF, PEG10, DNAJB1, ABCB6, DZIP3, YPEL3, CCND3, C1RL, HCK, OVCH2, ZMYM3, CYBB, IGF2BP1, ABCA3, TIMP2, RBM15, RELL1,
ANKRD6, DHCR7, SLC2A12, TAF11L12, PPP1R3G, SPATA2L, TRDN, SRGAP2, PBXIP1, HSPA2, ICAM1, SPC24, FAT4, CASKIN1, HLA-DQB2, LDLR, FGF11, ECM2, FASN, MAFK, P4HA2, CAV2, ARFGEF3, FOXS1, SERINC2,
AXIN2, DIPK1C, METTL27, LXN, SULT2B1, PPP4R4, ILK, EGR3, RAB42, CPXM1, KLHDC7A, NME3, C5AR2, SHISAL1, TCAF2, SNX9, PRAC2, TAF7, DUOXA2, RBM12, FES, L3MBTL3, SLC37A4, ANKRD63, NFKB2,
ZMYND12, C16orf86, AQP5, JMJD6, HSD11B1L, DIP2B, FEM1C, TRPM4, MEX3D, SERPING1, ACER2

Study: GSE174498, GSE174500
